Organism: Homo sapiens
Source: Harmonizome dataset CM4AI KOLF21J CRISPRi Gene Perturbation Atlas
Set type: gene perturbation
Association: gene-gene perturbation associations by differential expression of gene A following perturbation of gene B
Measurement: gene expression by RNA-seq

Increased expression (206):
RIBC1, GJB1, PRDM7, NLRP1, P2RX1, FGF16, PRODH, BTN1A1, CDH15, IFITM10, MAGIX, ADRB2, KRT222, TENT5D, PFN4, CFAP99, DNAI1, CACNA1I, CFAP276, CLC, TNFRSF6B, CACNG8, TENT2, OR51A7, PIGZ,
COL20A1, ABCC9, HEATR9, SERPINA11, SLC5A9, VTN, SDR9C7, FAM167A, CHRNG, FAM167B, COLEC10, SPINK6, NDST4, FABP12, TTLL2, GALNT5, GUCY2D, TCAF2, C6orf58, SLC16A8, PAX7, CXorf65, APLN, ADTRP, OR10A6,
MILR1, FOXA1, FAM221B, MUC6, COPZ2, FPR2, LASP1NB, CFAP157, CALHM5, MSANTD5, TMEM275, DERPC, TTLL13, INTS11, JPT2, H2BC3, CIMIP2B, TMEM238L, SPMIP2, ZC3H11C, FIRRM, LOC124904411, LOC124903372, MDFIC2, H4C11,
SPAAR, AVPR1A, GPX5, OVOL3, ZIC4, FCGR2A, ZSWIM2, THPO, AMBP, IRF5, RLBP1, GJD2, EXOC3L1, CCR7, PDF, LY6H, GATA1, SLC22A8, LTF, GDF6, GDF7, FGFBP1, ERAS, PDK4, LCNL1,
CEBPE, KLHL1, AQP8, CXCR5, OR11L1, IL21R, TPSB2, AHDC1, CYP2R1, DES, APOH, VAX1, TP53AIP1, EBF2, FNDC8, LYPD5, SOWAHA, TP53I13, CCDC27, SLC25A31, ERVV-2, HFE, KCNA5, HLA-DMB, TM4SF19,
VMO1, GOLGA8R, CD27, CA5A, TTC9B, DRD1, MUCL1, IL1B, ZCCHC12, KLK4, CWH43, DMRT1, PLA2G4D, LBX2, TMPRSS12, TMPRSS13, MMRN1, A1CF, ZNF648, KIF12, KIF19, RNASE7, LEP, OR6J1, SLC10A6,
EVPL, CPLX1, SLC39A12, C10orf90, DAZAP2, GPR45, POTEF, PPEF2, MSTN, IER5L, SESN3, RAPGEF5, PTPRA, MZT2B, C20orf203, UBXN2B, TLK1, HMSD, SYCP2, IL17B, LMX1B, ZNF843, RSPH1, ALOXE3, SLC5A11,
ZBED6, APOE, MAP3K7, CEP131, HIVEP1, AANAT, NEU3, MANSC1, CSRP1, ZFP69, PAFAH1B3, E2F7, PHC2, QTGAL, DTYMK, PCYOX1L, LRRC47, KLHL29, RPUSD4, RASSF8, C15orf40, GLI3, TSKU, MAGED1, PMS2,
SBF1, GPR39, ACRV1, GIPC1, SNRPD3, GPR160

Decreased expression (112):
- SPESP1 (sperm equatorial segment protein 1)
- TAF9 (TATA-box binding protein associated factor 9)
- C12orf42 (chromosome 12 open reading frame 42)
- MYCBPAP (MYCBP associated protein)
- XKR5 (XK related 5)
- CORIN (corin, serine peptidase)
- CAPN6 (calpain 6)
- LEAP2 (liver enriched antimicrobial peptide 2)
- GHRHR (growth hormone releasing hormone receptor)
- EPHA10 (EPH receptor A10)
- SEPTIN2 (septin 2)
- SCRG1 (stimulator of chondrogenesis 1)
- RASD2 (RASD family member 2)
- LIG4 (DNA ligase 4)
- RBM18 (RNA binding motif protein 18)
- RPL17 (ribosomal protein L17)
- MANSC4 (MANSC domain containing 4)
- ASB18 (ankyrin repeat and SOCS box containing 18)
- LATS2 (large tumor suppressor kinase 2)
- C16orf86 (chromosome 16 open reading frame 86)
- NRG2 (neuregulin 2)
- OLFM1 (olfactomedin 1)
- GOLGA3 (golgin A3)
- NUP98 (nucleoporin 98 and 96 precursor)
- ERLEC1 (endoplasmic reticulum lectin 1)
- BCL6B (BCL6B transcription repressor)
- PALS1 (protein associated with LIN7 1, MAGUK p55 family member)
- IGSF10 (immunoglobulin superfamily member 10)
- SAMSN1 (SAM domain, SH3 domain and nuclear localization signals 1)
- SEC22B (SEC22 homolog B, vesicle trafficking protein)
- FAM229A (family with sequence similarity 229 member A)
- TMEM272 (transmembrane protein 272)
- ARHGDIB (Rho GDP dissociation inhibitor beta)
- B3GNT8 (UDP-GlcNAc:betaGal beta-1,3-N-acetylglucosaminyltransferase 8)
- GALR3 (galanin receptor 3)
- CHRNB4 (cholinergic receptor nicotinic beta 4 subunit)
- MBTPS2 (membrane bound transcription factor peptidase, site 2)
- BGN (biglycan)
- SUSD2 (sushi domain containing 2)
- CDH6 (cadherin 6)
- RSPH6A (radial spoke head 6 homolog A)
- TBX22 (T-box transcription factor 22)
- PGA5 (pepsinogen A5)
- PDZD9 (PDZ domain containing 9)
- CSP2 (CS pseudogene 2)
- ZNF221 (zinc finger protein 221)
- ADGRG3 (adhesion G protein-coupled receptor G3)
- SPMIP8 (sperm microtubule inner protein 8)
- GGN (gametogenetin)
- CDCA5 (cell division cycle associated 5)
- ABCA10 (ATP binding cassette subfamily A member 10)
- MIA3 (MIA SH3 domain ER export factor 3)
- SHOX (SHOX homeobox)
- CYP2C18 (cytochrome P450 family 2 subfamily C member 18)
- KMO (kynurenine 3-monooxygenase)
- CSRNP1 (cysteine and serine rich nuclear protein 1)
- KRTAP5-11 (keratin associated protein 5-11)
- PRSS51 (serine protease 51)
- ELOVL2 (ELOVL fatty acid elongase 2)
- GREM2 (gremlin 2, DAN family BMP antagonist)
- APOB (apolipoprotein B)
- ACSS1 (acyl-CoA synthetase short chain family member 1)
- SLC6A17 (solute carrier family 6 member 17)
- MAMDC4 (MAM domain containing 4)
- FECH (ferrochelatase)
- ICAM5 (intercellular adhesion molecule 5)
- NSA2 (NSA2 ribosome biogenesis factor)
- DYDC1 (DPY30 domain containing 1)
- ELK4 (ETS transcription factor ELK4)
- UBQLN1 (ubiquilin 1)
- ZNF792 (zinc finger protein 792)
- PIWIL2 (piwi like RNA-mediated gene silencing 2)
- RABAC1 (Rab acceptor 1)
- RPS15A (ribosomal protein S15a)
- SMIM10 (small integral membrane protein 10)
- UBLCP1 (ubiquitin like domain containing CTD phosphatase 1)
- PPP1R18 (protein phosphatase 1 regulatory subunit 18)
- MKS1 (MKS transition zone complex subunit 1)
- GUF1 (GTP binding elongation factor GUF1)
- MDM2 (MDM2 proto-oncogene)
- RFX3 (regulatory factor X3)
- CARS2 (cysteinyl-tRNA synthetase 2, mitochondrial)
- ZFP36L1 (ZFP36 like 1 zinc finger CCCH-type)
- FLOT1 (flotillin 1)
- ARL2BP (ARF like GTPase 2 binding protein)
- TPST1 (tyrosylprotein sulfotransferase 1)
- ZNF224 (zinc finger protein 224)
- PIM3 (Pim-3 proto-oncogene, serine/threonine kinase)
- LSM11 (LSM11, U7 small nuclear RNA associated)
- ALDH1A3 (aldehyde dehydrogenase 1 family member A3)
- UNC5CL (unc-5 family C-terminal like)
- KMT2B (lysine methyltransferase 2B)
- KRTCAP2 (keratinocyte associated protein 2)
- HEBP1 (heme binding protein 1)
- KCNQ2 (potassium voltage-gated channel subfamily Q member 2)
- SRSF3 (serine and arginine rich splicing factor 3)
- CERS6 (ceramide synthase 6)
- EIF3G (eukaryotic translation initiation factor 3 subunit G)
- CD9 (CD9 molecule)
- UPP1 (uridine phosphorylase 1)
- CACNA1B (calcium voltage-gated channel subunit alpha1 B)
- ZNF709 (zinc finger protein 709)
- HIGD1B (HIG1 hypoxia inducible domain family member 1B)
- ZNF267 (zinc finger protein 267)
- SRSF7 (serine and arginine rich splicing factor 7)
- BTG2 (BTG anti-proliferation factor 2)
- ZNF554 (zinc finger protein 554)
- ADAMTS5 (ADAM metallopeptidase with thrombospondin type 1 motif 5)
- PFDN4 (prefoldin subunit 4)
- SRRM1 (serine and arginine repetitive matrix 1)
- RASL11B (RAS like family 11 member B)
- NRDC (nardilysin convertase)

Gene set: BAG3
BCL2-associated athanogene 3. BAG proteins compete with Hip for binding to the Hsc70/Hsp70 ATPase domain and promote substrate release. All the BAG proteins have an approximately 45-amino acid BAG domain near the C terminus but differ markedly in their N-terminal regions. The protein encoded by this gene contains a WW domain in the N-terminal region and a BAG domain in the C-terminal region. The BAG domains of BAG1, BAG2, and BAG3 interact specifically with the Hsc70 ATPase domain in vitro and in mammalian cells. All 3 proteins bind with high affinity to the ATPase domain of Hsc70 and inhibit its chaperone activity in a Hip-repressible manner. [provided by RefSeq, Jul 2008] (NCBI Entrez Gene Database, 9531)
